# SPI1

Organism: Homo sapiens
Source: Harmonizome dataset CM4AI KOLF21J CRISPRi Gene Perturbation Atlas
Set type: gene perturbation
Association: gene-gene perturbation associations by differential expression of gene A following perturbation of gene B
Measurement: gene expression by RNA-seq

Spi-1 proto-oncogene. This gene encodes an ETS-domain transcription factor that activates gene expression during myeloid and B-lymphoid cell development. The nuclear protein binds to a purine-rich sequence known as the PU-box found near the promoters of target genes, and regulates their expression in coordination with other transcription factors and cofactors. The protein can also regulate alternative splicing of target genes. Multiple transcript variants encoding different isoforms have been found for this gene. [provided by RefSeq, Jul 2008] (NCBI Entrez Gene Database, 6688)

Increased expression (210):
FRMD7, TSGA13, PDIA2, PCDHB7, PCDHB1, OR5K1, CAPNS2, OSGIN1, PNMA5, TM4SF20, BTC, GNLY, MS4A4A, TBX20, SLC22A14, ZNF582, CD274, AGTR1, CLEC12A, USP26, CHRND, FAM180A, C8orf48, UCP1, OR2J2,
NEUROG3, KIF2B, DRGX, SPDYE11, SHE, OR5V1, SPINK13, PRDM13, GYS2, OCSTAMP, KHDC3L, TMEM71, ARHGAP36, TYRP1, SIGLEC5, ASB12, SSTR5, TNFSF10, TNFSF13, PTGER1, TDRD9, RNF39, OR2A1, LOC124906892, PLAAT4,
HTD2, ROPN1L, VN1R1, DNAAF1, FMO2, FAM220A, TMPRSS4, SMPX, CBLIF, RTL9, CALHM5, SPMAP1, FAM240A, C8orf90, LOC124906010, H4C12, SMIM35, PEAK3, STPG3, GARIN5B, RDH8, MYL10, LTF, UROC1, AMHR2,
TUBA3E, PTPRQ, PRB3, DTHD1, PCDHA2, RLBP1, ATP13A5, IL6, RUNX3, ZNF257, SOAT2, WNT9B, GDF7, LRRC72, SAMD11, PGLYRP1, S100G, INSRR, FAM186A, RS1, HAND1, ZNF132, CGB2, DRD2, PCDHGA7,
WNT7B, CCDC185, CCL17, CCL15, PDZRN4, COL6A5, OAZ3, CAMK2A, CH25H, SLC14A1, OPRK1, LRTM2, CDC20B, SERPINB11, CTAGE4, CYSLTR1, DGCR6, ZNF843, KLK4, SLC38A8, CD28, NYX, TSPAN19, SERPINB3, PLA2G2C,
GJB6, PPP1R27, FOXN1, HOXA7, CRHBP, CHRNA9, CHRNA6, LRRC15, SAMD9, HLA-DQA1, IL9R, AMN, PLA2G12B, TSPYL6, GJC2, NGB, STEAP4, MMP12, PGPEP1L, ALLC, NLRP6, CLCNKA, CIB3, SLC51B, PIK3R6,
CHAD, LPA, NLRP3, OR6J1, DDX54, ERAP2, DHRS9, WFDC11, CLEC2A, MS4A12, NEUROD4, ICAM5, APOL4, OR9Q1, PRRX1, TMIGD2, DYTN, PRND, ZNF534, STMND1, PNPLA7, FMNL1, SAMD15, DUSP26, CABIN1,
CD300A, ALG5, PLOD3, SNORC, ETF1, PPP1R13B, CTNNBIP1, CFAP43, PRAF2, NINJ2, VAMP1, KLF4, ZKSCAN1, C19orf73, TNR, MCFD2, F2, UVSSA, LCMT2, MBLAC1, MFN1, TMEM109, SLC35D3, RDH13, NFKBIL1,
ST13, KCNH2, MED4, ASB6, SETD9, PROS1, WDR73, CHERP, SPAG17, ZNF583

Decreased expression (90):
- SHISA7 (shisa family member 7)
- RASL10A (RAS like family 10 member A)
- ADAM29 (ADAM metallopeptidase domain 29)
- MSANTD1 (Myb/SANT DNA binding domain containing 1)
- PLEKHG7 (pleckstrin homology and RhoGEF domain containing G7)
- OR2H2 (olfactory receptor family 2 subfamily H member 2)
- CARD6 (caspase recruitment domain family member 6)
- NKX3-1 (NK3 homeobox 1)
- CSPG4 (chondroitin sulfate proteoglycan 4)
- CHRFAM7A (CHRNA7 (exons 5-10) and FAM7A (exons A-E) fusion)
- LOXL4 (lysyl oxidase like 4)
- ICAM4 (intercellular adhesion molecule 4 (Landsteiner-Wiener blood group))
- PTGER3 (prostaglandin E receptor 3)
- SLC5A11 (solute carrier family 5 member 11)
- TUBB1 (tubulin beta 1 class VI)
- PODNL1 (podocan like 1)
- PAX7 (paired box 7)
- GPAT2 (glycerol-3-phosphate acyltransferase 2, mitochondrial)
- DCHS2 (dachsous cadherin-related 2)
- ROBO4 (roundabout guidance receptor 4)
- EBI3 (Epstein-Barr virus induced 3)
- GABRB2 (gamma-aminobutyric acid type A receptor subunit beta2)
- MZB1 (marginal zone B and B1 cell specific protein)
- ZNF524 (zinc finger protein 524)
- PLPP4 (phospholipid phosphatase 4)
- GATA4 (GATA binding protein 4)
- DUSP9 (dual specificity phosphatase 9)
- MUSTN1 (musculoskeletal, embryonic nuclear protein 1)
- TBXA2R (thromboxane A2 receptor)
- ERVV-2 (endogenous retrovirus group V member 2, envelope)
- RASD1 (ras related dexamethasone induced 1)
- LAMB4 (laminin subunit beta 4)
- PCSK1 (proprotein convertase subtilisin/kexin type 1)
- KCNT1 (potassium sodium-activated channel subfamily T member 1)
- ADAM2 (ADAM metallopeptidase domain 2)
- TMEM278 (transmembrane protein 278)
- WDR49 (WD repeat domain 49)
- CXorf58 (chromosome X open reading frame 58)
- GAPDHS (glyceraldehyde-3-phosphate dehydrogenase, spermatogenic)
- INSM1 (INSM transcriptional repressor 1)
- TSPAN13 (tetraspanin 13)
- KLF16 (KLF transcription factor 16)
- GPM6A (glycoprotein M6A)
- HNMT (histamine N-methyltransferase)
- PRPF31 (pre-mRNA processing factor 31)
- UTP20 (UTP20 small subunit processome component)
- STAR (steroidogenic acute regulatory protein)
- ACTR1A (actin related protein 1A)
- ZNF319 (zinc finger protein 319)
- BRD3 (bromodomain containing 3)
- SUPT20H (SPT20 homolog, SAGA complex component)
- AP2M1 (adaptor related protein complex 2 subunit mu 1)
- IDH3B (isocitrate dehydrogenase (NAD(+)) 3 non-catalytic subunit beta)
- OR2A14 (olfactory receptor family 2 subfamily A member 14)
- MTURN (maturin, neural progenitor differentiation regulator homolog)
- HSD17B2 (hydroxysteroid 17-beta dehydrogenase 2)
- CSRNP1 (cysteine and serine rich nuclear protein 1)
- CA9 (carbonic anhydrase 9)
- PCP4L1 (Purkinje cell protein 4 like 1)
- CHODL (chondrolectin)
- ATP8A2 (ATPase phospholipid transporting 8A2)
- OLFM1 (olfactomedin 1)
- HMGB3 (high mobility group box 3)
- IGSF22 (immunoglobulin superfamily member 22)
- GPR34 (G protein-coupled receptor 34)
- MAP1S (microtubule associated protein 1S)
- C3orf49 (chromosome 3 open reading frame 49)
- NSUN3 (NOP2/Sun RNA methyltransferase 3)
- NOL7 (nucleolar protein 7)
- CYC1 (cytochrome c1)
- NHEJ1 (non-homologous end joining factor 1)
- ARHGEF33 (Rho guanine nucleotide exchange factor 33)
- ARHGAP30 (Rho GTPase activating protein 30)
- CD1D (CD1d molecule)
- RPLP0 (ribosomal protein lateral stalk subunit P0)
- ZEB1 (zinc finger E-box binding homeobox 1)
- MAST4 (microtubule associated serine/threonine kinase family member 4)
- MRPL10 (mitochondrial ribosomal protein L10)
- DIP2C (DIP2 acetate--CoA ligase C (putative))
- KDM4D (lysine demethylase 4D)
- VLDLR (very low density lipoprotein receptor)
- TRPM7 (transient receptor potential cation channel subfamily M member 7)
- MYO15B (myosin XVB)
- SLC35B1 (solute carrier family 35 member B1)
- DAB2IP (DAB2 interacting protein)
- USPL1 (ubiquitin specific peptidase like 1)
- PSMA5 (proteasome 20S subunit alpha 5)
- PILRB (paired immunoglobin like type 2 receptor beta)
- UBE3A (ubiquitin protein ligase E3A)
- SPATA1 (spermatogenesis associated 1)
